Organism: Homo sapiens
Source: Enrichr library LINCS L1000 Chem Pert
Set type: genes differentially expressed after treatment with a drug or compound
Resource: https://clue.io/

Up-regulated or higher (40):
GNAI2, IGHM, SNCA, NFIB, SLC25A46, PRB1, CAP2, DOCK6, COPZ2, DPYD, APOE, GBP2, AURKA, JADE2, TRIM13, PLXNA1, MFNG, PTK2B, GNRHR, CDHR1, TAFAZZIN, SSTR3, ATP6V1E1, ASAP2, PVRIG,
PSMC6, LEPR, SNHG20, CLDN18, DBP, ACSL5, DPF2, DNAH17, GNG11, ABR, AOX1, DSCR4, ELK4, DIAPH2-AS1, DTX3

Down-regulated or lower (20):
ACSBG1, ADCY9, ADGRE5, AMFR, ARHGAP11A, ARID3B, ASGR2, CLTA, CNOT6, CRIPT, EAF2, ECPAS, EIF1B, ERLIN1, IGFBP1, NRSN2, PPP6R1, PTPRC, SBSPON, TCF12

Gene list: CPC018 MCF7 24H-fexaramine-10.0
